Gene list: Mifepristone_SW 1088
Species: Homo sapiens
Database: Harmonizome dataset Tahoe Therapeutics Tahoe 100M Perturbation Atlas
Description: Mifepristone perturbation in SW 1088 cell line (Tahoe Therapeutics)
Set type: drug perturbation
Association: gene-drug perturbation associations by differential expression of gene following drug perturbation
Measurement: gene expression by RNA-seq

Increased expression (100):
COL6A3, MYH9, NAMPT, AHNAK, FAM13A, ENO1, FNDC3B, ERRFI1, KCNMA1, HIPK2, CALR, FNDC3A, BRIP1, MAP4K4, SOD2, ATP13A3, MACF1, TPM4, RNF145, KLF7, FTH1, MYOF, HIF1A, TNS3, IQGAP1,
STAT1, PID1, TNPO3, TNIP1, PTBP2, B2M, ZC3HAV1, JARID2, ZFP36L1, PGK1, SMAD3, TRIO, DENND4C, ANXA5, POLR2A, SKAP2, TAB2, ITGA2, QKI, ITPR1, MYO1E, SYNJ2, ESYT2, ZNF148, PCBP2,
TTC3, SFXN1, ARFGEF1, SLC2A1, SNX13, ANXA2, ITGAV, APP, CUL4B, EEF2, NEDD4L, ARRDC3, SH3BP5, EIF4G2, BACE2, TEAD1, MKLN1, AGAP1, FRMD6, TPM3, SBF2, RNF216, KDM6A, DYNC1H1, VEGFA,
KIDINS220, DYNC1LI2, C1D, FMNL2, HSP90AB1, KMT2C, WDR43, FAT1, TANC2, PDIA6, AVL9, DSCAM, ABCA1, EGFR, IL6ST, CADM1, CYLD, PPFIBP1, PTK2, TENT5A, TNPO1, LIMA1, RALGAPA2, CTSA, SEC23A

Decreased expression (100):
- IGFBP3 (insulin like growth factor binding protein 3)
- GAPDH (glyceraldehyde-3-phosphate dehydrogenase)
- TMSB10 (thymosin beta 10)
- HSP90B1 (heat shock protein 90 beta family member 1)
- VIM (vimentin)
- HSPA5 (heat shock protein family A (Hsp70) member 5)
- MT2A (metallothionein 2A)
- SERPINE1 (serpin family E member 1)
- HLA-B (major histocompatibility complex, class I, B)
- TMEM158 (transmembrane protein 158)
- SPARC (secreted protein acidic and cysteine rich)
- S100A10 (S100 calcium binding protein A10)
- TGFBI (transforming growth factor beta induced)
- COL6A2 (collagen type VI alpha 2 chain)
- P4HA2 (prolyl 4-hydroxylase subunit alpha 2)
- COL6A1 (collagen type VI alpha 1 chain)
- ERO1A (endoplasmic reticulum oxidoreductase 1 alpha)
- HLA-C (major histocompatibility complex, class I, C)
- LMAN1 (lectin, mannose binding 1)
- HLA-A (major histocompatibility complex, class I, A)
- FTL (ferritin light chain)
- HELZ (helicase with zinc finger)
- COL1A2 (collagen type I alpha 2 chain)
- PTMA (prothymosin alpha)
- HYCC1 (hyccin PI4KA lipid kinase complex subunit 1)
- LOC112694756 (uncharaterized LOC112694756)
- PTGES2 (prostaglandin E synthase 2)
- PDIA3 (protein disulfide isomerase family A member 3)
- PRRC1 (proline rich coiled-coil 1)
- RPS8 (ribosomal protein S8)
- CXCL8 (C-X-C motif chemokine ligand 8)
- F3 (coagulation factor III, tissue factor)
- PSD3 (pleckstrin and Sec7 domain containing 3)
- P4HA1 (prolyl 4-hydroxylase subunit alpha 1)
- CCNI (cyclin I)
- EIF1 (eukaryotic translation initiation factor 1)
- OGA (O-GlcNAcase)
- RPL28 (ribosomal protein L28)
- CDH13 (cadherin 13)
- PRSS23 (serine protease 23)
- PPDPF (pancreatic progenitor cell differentiation and proliferation factor)
- HM13 (histocompatibility minor 13)
- RTN4 (reticulon 4)
- DDX17 (DEAD-box helicase 17)
- NAV1 (neuron navigator 1)
- NR3C1 (nuclear receptor subfamily 3 group C member 1)
- NDRG1 (N-myc downstream regulated 1)
- LOX (lysyl oxidase)
- LOXL2 (lysyl oxidase like 2)
- THY1 (Thy-1 cell surface antigen)
- SEPTIN7 (septin 7)
- EIF5B (eukaryotic translation initiation factor 5B)
- CRIM1 (cysteine rich transmembrane BMP regulator 1)
- HMGB1 (high mobility group box 1)
- TMEM165 (transmembrane protein 165)
- MAP1LC3B (microtubule associated protein 1 light chain 3 beta)
- COL1A1 (collagen type I alpha 1 chain)
- S100A9 (S100 calcium binding protein A9)
- RSRC2 (arginine and serine rich coiled-coil 2)
- VCL (vinculin)
- ARF1 (ARF GTPase 1)
- CDK13 (cyclin dependent kinase 13)
- RICTOR (RPTOR independent companion of MTOR complex 2)
- ZSWIM6 (zinc finger SWIM-type containing 6)
- RPL34 (ribosomal protein L34)
- SRP54 (signal recognition particle 54)
- LGALS1 (galectin 1)
- RPL36A (ribosomal protein L36a)
- RPLP1 (ribosomal protein lateral stalk subunit P1)
- WASF2 (WASP family member 2)
- MAP3K2 (mitogen-activated protein kinase kinase kinase 2)
- COL7A1 (collagen type VII alpha 1 chain)
- APBB2 (amyloid beta precursor protein binding family B member 2)
- NABP1 (nucleic acid binding protein 1)
- AKT3 (AKT serine/threonine kinase 3)
- NT5C2 (5'-nucleotidase, cytosolic II)
- STC1 (stanniocalcin 1)
- INTS6 (integrator complex subunit 6)
- LARP1B (La ribonucleoprotein 1B)
- SLC16A1 (solute carrier family 16 member 1)
- ERC2 (ELKS/RAB6-interacting/CAST family member 2)
- FUS (FUS DNA/RNA binding protein)
- GNAS (GNAS complex locus)
- TBCA (tubulin folding cofactor A)
- SEMA3A (semaphorin 3A)
- FAM177A1 (family with sequence similarity 177 member A1)
- TAS2R14 (taste 2 receptor member 14)
- NT5C3A (5'-nucleotidase, cytosolic IIIA)
- DPYD (dihydropyrimidine dehydrogenase)
- B4GALT5 (beta-1,4-galactosyltransferase 5)
- DDX50 (DExD-box helicase 50)
- RPL35A (ribosomal protein L35a)
- HNRNPH1 (heterogeneous nuclear ribonucleoprotein H1)
- RPL26 (ribosomal protein L26)
- MON2 (MON2 regulator of endosome-to-Golgi trafficking)
- DDIT4 (DNA damage inducible transcript 4)
- UBC (ubiquitin C)
- XPO7 (exportin 7)
- BRD2 (bromodomain containing 2)
- ZKSCAN1 (zinc finger with KRAB and SCAN domains 1)
